Organism: Homo sapiens
Source: Enrichr library LINCS L1000 Chem Pert
Set type: genes differentially expressed after treatment with a drug or compound
Resource: https://clue.io/

Up-regulated or higher (92):
ADAMTS7, ALDOA, ALG8, ANXA2P2, APOE, ARHGAP26, ASRGL1, ASTN2, ATOSB, ATXN2L, BMP3, C2CD2L, CA3, CAPN10, CARTPT, CBLB, CCND2, CD163, CD44, CDH6, CLEC1B, COPS7B, CROCCP3, CYP1A2, DCAF11,
DICER1, DTNA, EI24, EID1, FBXO24, FKBP1A, GCLC, GPR85, HAVCR1, HSPA1L, HTR5A, HUNK, IER3IP1, IFT81, IGHM, IL22RA1, IL27RA, INF2, INPP5K, ITGA2B, ITGA7, ITGB5, ITSN1, KAZN, KBTBD11,
KDM4A, KIF18B, LSM5, MAP7D1, MARS1, NEU2, NOS2, NPEPL1, NPL, NQO2, NR0B1, NR0B2, NR4A3, NRF1, NRP1, PDE4DIP, PDIA5, PHC1, PHKB, PLPBP, PNP, PPCDC, PPP1R10, PPP2R5D, PSG3,
REEP4, RIPOR1, RPA1, RREB1, SHTN1, TAPBPL, TCF12, TG, TGFB2, TGM2, TM4SF1, UTP14A, WNT7A, WSB2, ZNF148, ZNF512B, ZNF821

Down-regulated or lower (225):
FGFR2 ECHDC1 DALRD3 GABRB2 RASA1 LPGAT1 PSME2 HROB FUT7 TIMP2 SLC35A1 EML3 AURKA GAGE1 CDC42BPA BSPRY CLDN11 ICAM1 CCNT2 FBXW12 HLA-C IPO9 SGF29 HR B3GALNT1
CD6 CNTLN VAPB FKBP4 RAC2 CHI3L1 DCAF8 GJC2 GOLGA7 CROCCP2 FOXO1 CPSF1 DMAC2L CENPC GLUL HDGFL3 CBFB GALNS KHDC4 ARHGAP32 CASP3 C14ORF56 ZNF586 DAG1 JPT2
GJB1 DEGS1 ASIC2 GPR31 LIPA LINC00597 DNM1 ERAP1 KLHL21 PPIL2 AGRP GHITM ABLIM1 C11orf24 OXA1L KIF14 GFPT1 CWH43 CSTF1 CCKBR HTATSF1 JMJD6 STUB1 ADH7 EGFR
FLAD1 CYP17A1 ANO1 SMNDC1 FGF21 CCT8 CREBBP BTG3 PRPF31 CFLAR FOXP3 CCL13 DDX23 PLSCR3 CYP3A43 CALCA FOXH1 PPIC COG4 CRIM1 CD84 MNAT1 FAM149B1 GNRHR HBS1L
ANXA5 ADAM22 GNAL HEG1 ELAC1 STAT5B ASGR2 CCND3 ADCY10 AOAH EED ECH1 SLC52A1 CDKN1C NOP16 ANKRD10 H2AX ANGPTL2 HGD CYP27B1 GARRE1 ACTB DCLK2 DLGAP1 CHTOP
ABCF1 SKIC2 DNAJA3 CLEC16A PAN2 COL9A2 HDAC6 HFE TMCO1 HSD17B11 BMP7 PSIP1 CCNL1 H4C5 CAMK1G CYLD BNIP3L CCT6A PHGDH CDC37 AKT3 CBR3 ATXN7L1 PCM1 ABCD2
ACAT1 FDFT1 RPIA NNT MELK CA4 CGGBP1 CEP135 BBS9 AMBN CCN2 GNA12 ALX1 CD163 ARHGAP25 ARID5B DEK EHD1 AUP1 FLNB CTRL BHLHE40 GNAI3 CALU FCHSD2
ARG2 HIF1AN ADH5 ESR1 CLDN9 CSF3 ANAPC5 FAM13A ALX4 DEPDC5 GOSR2 ABHD17A EVL RXYLT1 AMACR HIKESHI CREBZF AQP4 AMDHD2 RAB3GAP1 BACH1 GK CRHR1 PLAAT1 FKBP8
CASP6 MAP2K5 DYNLL1 EHD2 PPAT FOLH1 CKB CSNK2A1 GNG11 GNAS TCAF1 DAGLA RHOV SH3BP5 PAXBP1 HSPH1 BMAL2 COPS7A EXOC3 ATAD3A ADAMTSL3 CNIH1 ARHGAP44 DAP BUD31

Gene set: CPC008 HCC515 6H-BRD-K92158425-10.0
